Gene list: CRCGN017_MCF10A.WT.HP_24H:D22
Species: Homo sapiens
Database: Harmonizome dataset Carcinogenome Chemical Perturbation Carcinogenicity Signatures
Description: 3,3'-dimethoxybenzidine.2hcl 96.28 um perturbation at 24 h in MCF10A.WT.HP (Carcinogenome)
Set type: small molecule perturbation
Association: gene-small molecule perturbation associations by differential expression of gene following small molecule perturbation
Measurement: gene expression by L1000 assay

Increased expression (34):
CARMIL1, ABCC5, PTGS2, AGL, INSIG1, PRAF2, SLC2A6, FBXO7, NOL3, FGFR4, NPY1R, HOXA5, DNAJC1, ACLY, DCUN1D1, CBR1, VAT1, FDFT1, TCIM, MYL5, CSNK1A1, IFI30, HHAT, ORAI3, NPY5R,
TCFL5, GLRX, TBXA2R, S100A4, GP1BA, SLC25A13, HLA-DRA, MAGED2, SMARCAL1

Decreased expression (46):
KRT14 DERA PSMG1 RPIA OXA1L PMM2 AKR7A2 CLTB IGFBP7 LYPLA1 AKR7A3 HS2ST1 ACAA1 ANXA8L1 PHKA1 ZNF586 S100A8 KLK11 POLE2 PRKX MRTO4 CDC45 SERPINB2 ISLR ADRB2
KLK8 LINC02762 ZNF551 RABGGTB RBMS2 FXN LAMP5 MRPL15 FLG HRAS POLR1F TRIM5 PPDPF LGI1 KLK10 TEDC2 EVI2B CYP4F8 PLSCR1 SNCAIP KLK13
